Set: 14d PTU
Species: Rattus norvegicus
Database: Enrichr library TG GATES 2020
Set type: genes differentially expressed in rat or human cells and tissues after a compound
Resource: https://toxico.nibiohn.go.jp/english/

Genes (591):
Abca8a, Abcb10, Abcb1a, Abcc2, Abcc3, Abcc4, Abcc9, Abcg2, Abcg5, Abcg8, Abhd1, Abhd2, Abhd6, Abhd8, Ablim1, Abtb3, Acaca, Acadsb, Dap, Acly, Acot12, Acp2, Acsf2, Acsl4, Acsm2,
Acsm3, Adam15, Adamts1, Adgrg2, Adh1c, Adh4, Adipor2, Adora2b, Adss1, Aig1, Akr1c3l1, Akr1c8, Akr7a3, Alcam, Aldh1a1, Aldh1a7, Aldh1b1, Aldh1l1, Alg12, Alox15, Angptl4, Ankrd44, Ano7, Apbb3, Aplnr,
Apmap, Apoa1, Apoa4, Apobec1, Apol9a, Por, Arhgap24, Arhgef3, Arl6ip1, Armc9, Arrdc4, Arsk, Arsl, Asb5, Asns, Aspm, Atp1b1, Atp23, Atp6ap2, Atp8a1, Atp8b1, Aurka, Aurkb, Baz1a, Bbox1,
Bche, Bcl3, Bcor, Bdh2, Bdp1, Bmf, Bnip3, Brd10, Btg2, Bub1, C2cd2l, C2h4orf46, Ca14, Ca2, Ca3, Ca5a, Cadps2, Capn1, Capns1, Casp6, Cavin3, Ccdc167, Ccn2, Ccna2, Ccnb1,
Ccnd1, Cd14, Cd320, Cd8a, Cdc20, Cdc50b, Cdh17, Cdkn3, Cenpk, Cgrrf1, Chic1, Chmp4c, Cidea, Cirbp, Clcn3, Clec4a3, Clmb, Cndp2, Cnn3, Coa7, Copz2, Coq10a, Coq10b, Cpne8, Cpt1a,
Creld2, Crem, Crls1, Cryl1, Crym, Csrp1, Cth, Cxcl13, Cyp2a1, Cyp2d4, Cyp2f4, Cyp2j3, Cyp2j4, Cyp2u1, Cyp3a9, Cyp4v3, Cyp51, Cyp8b1, Dab1, Dapk1, Dbr1, Ddhd2, Ddit3, Dhcr7, Dio1,
Dipk2a, Dmgdh, Dnaja1, Dnajb11, Dpy19l3, Dsc2, Dsg2, Dtx4, Dusp1, Dynlt3, Ech1, Ect2, Ehhadh, Eid2, Elapor1, Elovl1, Elovl2, Elovl5, Enc1, Eng, Enpp1, Epb41l5, Epcam, Ephx1, Eprs1,
Erg28, Eri2, Ero1b, Erp29, Esm1, Ethe1, Extl1, Fabp12, Fabp5, Fads1, Fam174c, FAM177A, Fasn, Fbxl17l1, Fbxo46, Fdps, Fdx2, Fer1l5, Fhl1, Fitm2, Fkbp11, Fkbp4, Flvcr2, Fmo5, Foxh1,
Foxn3, Fpgs, Fzr1, Gadd45a, Galm, Gas6, Gbp7, Gcdh, Ggct, Gjb2, Gldc, Glrx, Glud1, Glyatl2, GM14744, Gna12, Gnat3, Gnpnat1, Gpat4, Gpd2, Gpr155, Gps1, Gpt, Grb14, Grem2,
Gstk1, Gsta3, Gsta4, Gstm3, Gstm4, Gstm7, Gstp1, Gstp3, Gstt3, Gulo, Gypc, Gys2, H6pd, Hao2, Hdac11, Hdac2, Hdc, Herpud1, Higd1a, Hmmr, Homer1, Hprt1, Hsdl2, Hspa14, Htatip2,
Htra1, Hyls1, Hyou1, Icoslg, Idh3a, Ier2, Igfbp4, IGHM, Il1rn, Il33, Il36b, Il3ra, Inhba, Inhbe, Ipmk, Irs3, Irx1, Islr, Isyna1, Iyd, Jpt1, Kcnj15, Kif11, Kif20a, Kif20b,
Klc1, Klf9, Klhl18, Kmo, Kng2, Knstrn, Krt87, Kynu, Lactb2, Cdk1, Lect2, Lepr, Letm1, Lgals9, Lgr4, Lims2, Lin7a, Lmbr1, LOC100909782, LOC100909928, LOC100912602, LOC102546766, LOC102546784, LOC102547700, LOC102549203,
LOC102557498, LOC134484068, LOC501038, Lox, Lpar6, Lpin1, Lrp11, Lrp3, Lrp5, Ly75, Lyplal1, Lyst, Macrod1, Maf1, Maged1, Mapk9, Mcm10, Mcm6, Me1, Me3, Med12, Mettl15, Mgll, Mgmt, Mgp,
Mgst2, Mki67, Mlxipl, Mmd2, Mmgt1, Mmp19, MOBQ2, Mpc2, Mpzl2, Mreg, Mrps33, Msh3, E2f2, Mt2, Mterf2, Mtmr12, Mup4l1, MUP8, Mvd, Myadm, Myo7b, Naa20, NAIP3, Nampt, Narf,
Nat8, Ncapd2, Ncoa7, Nectin3, Nfe2, Nfe2l2, Nfkbiz, Nherf1, Nmnat3, Nox4, Slc66a2, Nr3c1, Nrbp2, Nsdhl, Nt5e, Nuf2, Numb, Nupr1, Nusap1, Oaf, Obp3, Ociad2, Ocln, Odc1, Olr59,
Omd, Osbpl11, Ostm1, Otub2, Oxa1l, Pabpc1l2a, Pak1ip1, Palmd, Papss2, Paqr7, Paqr9, Parp9, Pbk, Pclaf, Pdcl3, Pdgfa, Pdhb, Pdia4, Pdlim1, Pdp2, Pdxkl1, Pfkfb1, Pik3r1, Pklr, Pla1a,
Pla2g12a, Pla2g4a, Plaat3, Plcxd2, Pld1, Pld3, Plekhb1, Plin2, Plpp6, Plxna2, Pm20d2, Pmepa1, Polg2, Poteml2, Pparg, Ppm1k, Ppp1r10, Ppp2r1b, Ppp3ca, Praf2, Prcp, Preb, Prelid2, Prkab1, Prkca,
Prlr, Prodh2, Prpsap1, Psat1, Ptgfr, Ptgr2, Rab38, Rab4a, Rangap1, Rarres1, Rb1, Rbfa, Rbl1, Reep6, Retreg1, Rev1, Rfx7, Rhof, Rnf144a, Rprm, RT1-S3, Rtn4, Rxrg, Sall1, Sardh,
Sbspon, Sc5d, Scarb2, Scd, Sdc1, Sdf2l1, Sec11c, Sel1l, Serpina6, Serpina7, Sesn1, Sfxn1, Sgk1, Sgk3, Sgpl1, Sh3gl3, Shld2, Sik2, Slc10a2, Slc16a10, Slc16a13, Slc17a1, Slc17a2, Slc17a3, Slc18a1,
Slc19a2, Slc22a18, Slc22a30, Slc22a7, Slc22a8, Slc25a10, Slc25a12, Slc25a25, Slc25a44, Slc25a45, Slc26a1, Slc26a8, Slc29a1, Slc30a7, Slc31a2, Slc34a2, Slc35b1, Slc35b4, Slc38a3, Slc39a7, Slc43a1, Slc44a1, Slc44a4, Slc46a1, Slc4a4,
Slc50a1, Slc6a6, Slc6a9, Slco1a6, Smagp, Smlr1, SMS-PS, Snrnp25, Snx12, Sorl1, Sowahc, Spc25, Spink1, Sptbn2, Sptssa, Stard5, Stau2, Steap3, Stim2, Stn1, Stx18, Styxl1, Sult1c3, Sult2a6, Svil,
Tbc1d9, Tcea3, Tcf19, TCPM1, Tgif1, Thoc5, Timm9, Timp3, Tiparp, Tkfc, Tmed3, Tmed5, Tmem11, Tmem132a, Tmem135, Tmem144, Tmem14c, Tmem164, Tmem248, Tmem252, Tmem33, Tmem37, Tmem38b, Tmem41b, Tmem50b,
Tmem64, Tmem97, Tnfrsf12a, Tnfsf13, Top2a, Tp53inp2, Tpmt, Tprn, Tpst1, Trak1, Trib3, Trim24, Tsku, Ttc36, Tusc3, Ubash3a, Ube2c, Ube4b, Uggt1, Ugt2b1, Ugt2b34l1, Ulk2, Vegfb, Vill, Vmp1,
Vnn1, Vps26a, Vps37b, Vwa8, Wfdc3, Xk, Xkr8, Xpnpep2, Yipf3, Zbtb20, Zfp354a, Zfp395, Zfp612, ZFP750, Zmiz2, Zyg11b
